Set: WNT9B
Species: Homo sapiens
Database: Harmonizome dataset LINCS L1000 CMAP CRISPR Knockout Consensus Signatures
Description: wingless-type MMTV integration site family, member 9B. The WNT gene family consists of structurally related genes that encode secreted signaling proteins. These proteins have been implicated in oncogenesis and in several developmental processes, including regulation of cell fate and patterning during embryogenesis. This gene is a member of the WNT gene family. Study of its expression in the teratocarcinoma cell line NT2 suggests that it may be implicated in the early process of neuronal differentiation of NT2 cells induced by retinoic acid. This gene is clustered with WNT3, another family member, in the chromosome 17q21 region. [provided by RefSeq, Jul 2008] (NCBI Entrez Gene Database, 7484)
Link: https://ncbi.nlm.nih.gov/gene/7484
Set type: gene perturbation
Association: gene-gene associations by differential expression of gene A following perturbation of gene B
Measurement: gene expression by L1000 assay

Increased expression (250):
MAP7 CXCL9 DSP CXCL13 CXCL10 GJA1 ADAMDEC1 ADM KRT7 EZR H1-2 CTNND1 NEAT1 CITED2 CLTB IDO1 TMEM176B PERP S100A2 GLOD4 CTSZ GLUL CCL19 ACKR3 CXCL11
TXN GBP1 MMP9 S100A14 KRT8 POU2AF1 MMP12 PHACTR2 PMP22 S100A7 TPD52L1 LIMCH1 EPB41L4B ETS2 SLC1A3 ENPP2 ACTN4 ALDH3A2 POLG2 DUSP5 DUSP10 KRT6B EFHD1 S100A8 SLC27A2
PNN SERPINB2 HSP90AA1 NPR3 BIK GADD45A TNS3 INHBB TMEM176A TSC22D1 POSTN KRT16 SAMSN1 TOX3 AGAP1 CLDN7 SATB2 RIDA CMAHP PLS3 C21orf91 S100A9 CTSA RHOB RND3
ACOT13 RAB25 KCNN2 RANGAP1 PHF10 PCK1 GBP2 TPM4 PFKP PAX6 H2BC12 DNAJA1 SGK1 HMOX1 CA12 CTSB ZNF281 UXT GCH1 CCNA2 SEPTIN11 TNFSF4 PRODH FNDC3B SAT1
ELL2 DDAH1 SNX11 GNAS PLXNB2 ANGPT1 C1QA FTH1 BLNK LHFPL2 SPINK2 H2BC9 KRT6A PLOD2 CLIC4 TP53BP2 KLF6 TGIF1 TARS1 PPA1 CST6 IMPA2 CCNG2 RHOBTB3 MVP
RGS16 SERPINB5 RBM47 TDO2 GLRX TIMM22 AIM2 RHOH TIMP3 WARS1 ZEB2 BASP1 ZDHHC6 SEMA4A TTLL12 TPST2 OLFML2A BAG1 CD55 ATP6V1A MYO1B H2BC5 SIK1 CD38 TNFAIP1
C2 KRT18 CD14 KYNU DLG1 BBOX1 SFTPB SLC25A1 MRPL18 INSM1 ATF3 SPRR3 PTGER4 SLC9D1 AKT1 HSPB1 ETHE1 SWAP70 FSTL3 PLAAT3 TIMM13 SH3BP4 PRSS23 SCPEP1 BSG
PAX5 HPGDS DUSP2 TCTA CYB5A IGSF3 SLCO4A1 ATP6V1C1 PEX2 DRAM1 AUTS2 TYMP AREG CHST2 MTA1 TMEM14A PUM3 SLC31A2 HDHD5 ADAM28 LRRC15 MAP3K5 TCP1 KRT17 BTG3
EHBP1 NAXD VCAM1 PITX1 CXCR4 GPNMB KDM5D RHCG PLA2G2D JMJD6 HSD17B6 TAP1 EGR1 PCDH17 RETSAT IRAG2 PTP4A1 FZD5 PCLAF MAGEA3 KLK10 CCDC68 TENT4A MYH9 REEP5
CRIP1 SCARB1 LYPD3 ADAM10 FLT3 PAM SPRR1A TENM3 SLC1A2 KIAA0930 PFDN6 MARCHF6 RAB9A PPP1R13L TMEM158 GSTA1 BTK CRK HEBP2 SERINC1 C1QB DUSP14 SERPING1 BHMT2 TRIP6

Decreased expression (250):
DLK1 CASP10 MDK TSPYL5 SRPX CHRDL1 ARID4A NFATC3 PTK2 ALDH1A2 DES USP7 SYNM MYBPC1 CYP1B1 NIBAN1 PLN SMC1A KLHL41 SMPX MMP7 ESR1 APOD PLAT OGN
MYH2 PRKCA HBB IL27RA MYOT CSRP3 ACTA1 ALOX5 FHL1 C7 TNNI2 LYPD1 COL14A1 NUCKS1 G0S2 SCUBE2 SEMA3C TNNC2 MX1 LGR5 TIMM9 SLN CA3 LGALS1 IFITM1
SPAG16 PDLIM5 SVIL OLFM4 TMX4 TCN1 MYOM2 NLGN4X SORL1 CREBBP BIN1 NES PHLDA1 MYL1 MAGED2 FRZB EEF1A2 SCG5 MYL2 ADD3 STK10 CPOX TPM3 CFI CKM
LDB3 AQP1 THBS1 WWTR1 CX3CR1 TNNC1 LEF1 GPC3 CYP4B1 CFD IGF1 PLP1 NUDT4 KLHL21 KCTD12 STEAP1 MSLN MYOZ2 PRUNE2 MYH1 GSAP NAP1L1 ACTN2 WNT5A TXNIP
TGFBR3 FAR2 SNCA MAGED1 SOAT1 TM9SF3 NPTX2 CADPS2 MMP16 ATP2A1 FGFR1 MANSC1 TNS1 LPAR6 RNF144A COL4A5 NOTCH2NLA PLLP PYGM SOBP TATDN2 SCRG1 NELL2 ELOVL6 ABCA8
TEAD4 LST1 LCN2 KAT2B CPVL ZFPM2 MATN2 HBD PIP SSPN ADAT1 PTPRZ1 GPM6B HYOU1 TSPAN7 SUCO MYOZ1 SORBS1 TTN CAND2 ACAT2 AHSP GAD1 PLEKHB1 SYT1
NID1 NTRK2 TUBA1A CYP1A1 HERC5 TNNI1 SHCBP1 CYBA GYG1 NHS CYTL1 CDH2 TXNDC9 GAS2 XK FABP7 ARG2 FBLN5 TCEAL1 CETN2 TRIM14 GYPC THBS4 TAL1 NOVA1
DPT SPCS3 NEFH MB JAM3 PTP4A3 NDNF ARHGAP6 ATP5MC2 NR2F2 PSPH ASRGL1 ABCG2 ITIH5 WT1 CKMT2 CLGN THYN1 G3BP2 UCP2 CD302 CHTOP IFI16 CXCL8 ATP1A2
ALDH1A1 ZBTB20 LAMC1 NKX2-2 AMPD1 LDLRAD4 HMBS DEGS1 CSGALNACT1 ADO SUSD5 SH2B3 TRDN GREB1 ABCC4 DHRS2 CEP15 PKIA PYROXD1 MLF1 PLCB1 FABP4 S100A6 MLH1 TNNT1
CXCL6 AP1S2 CASQ1 SRGN PCSK1N BMPR1A MYL11 TKTL1 RAB21 ADGRG2 CAV1 HS3ST1 ATP2A2 DDIT4 RBBP8 NRIP3 TNFSF13B SERINC5 GALNT6 GNG7 ADH1B BRCA1 PROM1 UGCG CKAP4
